Organism: Homo sapiens
Source: Harmonizome dataset LINCS L1000 CMAP Chemical Perturbation Consensus Signatures
Set type: small molecule perturbation
Association: gene-small molecule associations by differential expression of gene following small molecule perturbation
Measurement: gene expression by L1000 assay

Increased expression (203):
ITGB5, RPAP1, HSF1, STAP2, SNRPA, STK25, PA2G4, HSP90B2P, RHO, TRAM2, CARM1, PNOC, ATP5F1D, KLK8, PMAIP1, GFOD2, DRD5, TUBG1, SMG5, CPN1, RNF31, ACIN1, SRM, NTSR2, ZMYND8,
COPS7B, RPP38, SPARC, TCOF1, RAB3B, NUP133, CPSF1, ZNF395, CKAP5, LARP4B, INPP5D, EPS8L2, SEC14L1, CDT1, SH2D2A, RAD54L2, GNB5, ADH1B, NUP62, RNF126, FBXL6, TIMELESS, TNNT1, PSMD1, BAK1,
WNT5B, RASSF7, BRD7, RHBDF2, PGM1, SPON1, C1orf35, ZFTRAF1, THAP4, DHRS9, CSDE1, MGAT3, PPP1R10, GNG5, PORCN, AHNAK, FHOD3, SIRT6, EXTL3, ARID1A, MAB21L4, BAZ2A, GGA3, VARS1, XRCC3,
CRHBP, MRC2, DHX35, NOTCH4, MBOAT7, TEAD3, BOP1, JUN, GMEB1, P4HB, GSK3A, NELFCD, CAPN15, SLC26A6, CLIP3, ERBB3, LIG1, CSH1, FASN, FAM30A, NUDC, TGIF2, CNOT3, CFAP298, PHACTR4,
ORAI2, ADISSP, SLC9A8, DUS1L, GNB3, CHRM5, RUSC2, TNK2, PLEKHG6, PLEC, RRP1, STK24, CACNA1C, DHX38, RAD23A, STX16, HMGA1, TLN1, SNED1, SIGMAR1, CDR2L, TUBB2A, PRKD2, SCRIB, HSP90AB1,
GJB5, VCAN, DCTN1, GCN1, SQOR, CLCN2, LMNA, FOCAD, PRRC2A, AMBRA1, TTPAL, PRCC, ITGA3, PGBD5, PDZK1, MAP4, CSNK2B, MRPL4, PPRC1, CHD4, AAAS, SCAF11, ZC3H13, CCT3, IMPDH1,
MAP2K2, IL10RB, ASAP1, RPLP2, LAMTOR2, CEP170B, RREB1, WASF2, LRFN4, ADGRL2, RAPGEF3, ZHX3, NT5E, PGPEP1, ZNF106, LRRC41, MCM3, RGCC, LY86, KCNK5, OR2S2, FBL, KDM5D, ADNP, TRIP6,
TRIP10, RAC2, ZNF835, SERPINE1, SSTR4, POLR2E, KIF13B, CEP250, LMTK2, GIGYF2, PDE6A, WT1-AS, DRC11, GAS8-AS1, GRHL2, DVL3, FMO2, FAAP100, AVEN, HRAS, DHX57, CLN6, C2orf68, PLSCR1, GPC1,
STX11, CHRNG, IRF8

Decreased expression (208):
SOD2, ANKRD49, LGALS8, HIF1A, BIRC3, CXCL2, SPATA6, TRAT1, MED21, TMEM165, ICAM1, CXCL8, SGCB, PYGO1, BIRC2, SNX3, OSTM1, AP1AR, NXT2, TNFAIP3, DNAJC12, AGA, RPL23AP7, CREBL2, ETNK1,
CRY1, AIMP1, ROBO1, PIK3IP1, CSRP2, G3BP2, CRTAP, PDK3, IL6, CX3CL1, S100A13, NCAPG, INTS12, MKLN1, ACTR6, PRKACG, PPP2R3C, RELB, PPIA, METTL4, EIF1AX, BMAL1, CREM, TMEM184C, BRAF,
H2AZ1, ANO10, FERMT2, COQ7, CD3D, LTB, SC5D, NR2C2, EXOG, C1S, NACA4P, LIN7A, RAB28, UBE2D3, WDR25, MRTFB, ZNF140, CCSER2, CXCL5, VAMP4, IFT20, ZFX, WTAP, SELE, GPN3,
ENOPH1, PIK3C3, ZNF484, CMC2, DNAJC15, TSPAN15, NGLY1, NFKBIA, EN2, CRIPT, PIGA, SLC35A3, SSX1, MAOB, CYP20A1, CD3E, TWF1, CXCL1, MARCHF6, SPX, GNG10, HMGB2, DERL2, ZNF45, GFPT2,
SLC38A6, SNCAIP, ZBED8, KRT38, CD83, TMEM267, BTBD7, EIF4E, GNG11, GOLT1B, TMCO1, CD6, TRMT2B, HOXA7, MRPL49, CXCL3, ATG12, TBC1D15, CAMP, GLRX2, SRPK2, BCL3, PRPS2, COX7A2, ZNF518A,
MRE11, METTL9, STAG3L4, ZNF84, CENPU, KRT33A, USP46, BDH2, RCOR3, CD34, NDUFB1, PAIP1, ERI2, FYB1, CASP9, LAMA1, ANGEL2, PANX1, MAP2K6, MAD2L1, CDR2, CTNS, CRBN, CEP135, AAGAB,
HCFC2, RPP30, CA11, RHEBP1, UBE2D1, ZNF468, IL1RAPL1, RABIF, ZNF639, DIO3, MGAT4A, POP5, SCAPER, TMEM254, SLC11A2, ATP5MJ, HAUS3, PUS7L, SNAPC1, CD3G, RRN3, ATRAID, C1orf54, GAD1, ZNF571,
QTMAN, SAP30, PCOLCE2, ZFP69B, ARMCX6, PREPL, GUF1, ASB9, UGCG, HSPA4L, CTSK, SPRING1, CLU, PKDREJ, RLIG1, RARRES1, SULT1C2, TIMM8A, SETMAR, SLC25A16, SYNM, MORF4L2, COMMD8, PAQR3, DRC8,
SRSF3, TEAD1, CSGALNACT1, ZNF253, PRPF4, YPEL5, TMED2, MDK

Set: BRD-K70565285
